Organism: Homo sapiens
Source: CM4AI KOLF21J CRISPRi Gene Perturbation Atlas, Harmonizome

Up-regulated genes (227):
AANAT, ABI3, ACE2, ADAP1, ADI1, AGFG2, AGT, AGXT2, AIPL1, ALAS2, ALDH6A1, AMBP, AMER2, ANLN, AOC1, APOBEC4, APOD, ARHGDIG, ARHGEF17, ARID5B, ATF1, ATL3, ATXN7L3, AUP1, AVPR1A,
AZGP1, B3GNT9, B4GALNT2, BDKRB1, BEST4, BIRC3, BRWD1, BTN1A1, BTNL9, C10orf67, C10orf90, C11orf16, C12orf42, C12orf57, C1orf162, C1orf202, C2CD2L, C3orf80, C9orf152, CA7, CALU, CAMK2B, CATSPER2, CBX4, CCNE2,
CD27, CD70, CD86, CDH26, CEP89, CFAP126, CHRNA10, CHST11, CHST7, CIST1, CLEC6A, CLK3, CNR2, COL15A1, CRIPTO3, CRYBA1, CSF1, CTSO, DCAF12, DGAT2L6, DNAAF1, DNAH1, EGFLAM, EHHADH, EIF5AL1,
EMP1, EMX2, ENPP3, EPN3, EQTN, ERAP2, ERCC5, ERVFRD-1, ETFDH, EXOSC8, FCER2, FDX2, FGF18, FIBIN, FLI1, FOXE1, GABRG1, GARIN6, GET4, GJA5, GNA15, GNG13, GNG8, GOLGA8T, GPR150,
GPR162, GPR17, GPR61, GPR78, GPX3, GRAP, GYS2, H2BC15, H3C3, H4C4, HDC, HEYL, HMGCLL1, HSPB6, HTR1E, IBSP, IMPG2, INCA1, INPP5F, IRGM, ISLR, ITGA10, ITGAM, KHDC3L, KLRK1,
LEKR1, LMNTD2, LOC107986837, LOC122526780, LOC124906010, LORICRIN, LRRC8C, MAFB, MANSC4, MAP3K4, MARF1, MFNG, MLC1, MMP3, MORF4L1, MRI1, MRPS5, MSX2, MTMR11, MYMK, MYO5C, MYO7A, NAA80, NFILZ, NLRP10,
NLRP9, NPSR1, NTRK2, NUDT4B, NUTM2E, OR1B1, OR2AG1, OSGIN1, P4HA3, PADI2, PAGE4, PAX6, PCDH20, PDF, PEF1, PF4V1, PLA2G4D, PLEKHG7, PRG2, PRG4, PRR29, PRTN3, PTPRH, PTX3, PVRIG,
RAD51AP2, RASSF6, RGCC, RGPD4, RGS22, RIBC1, RIMBP2, ROM1, RSPH6A, RUFY2, SAP25, SERPINA5, SERPINB3, SHLD3, SHROOM3, SLC10A6, SLC16A6, SLC22A11, SLC24A4, SMC1B, SMLR1, SPDYE6, SPIN1, SPTY2D1, STAB1,
STRC, TAL2, TBX1, TCHH, TCP11, TDRD1, TECPR2, TEX35, TMEM100, TMEM156, TMEM255A, TMEM86B, TMEM88, TMIGD3, TMPPE, TNFSF13, TTLL5, TXLNG, UBE2L5, UPK3BL2, VTCN1, WDR24, WNT8B, ZAP70, ZC3H12D,
ZNF436, ZNF490

Silenced gene: CORO1C
